Organism: Mus musculus
Source: Enrichr library RNAseq Automatic GEO Signatures Mouse
Set type: genes differentially expressed between conditions of a GEO RNA-seq study

Up-regulated or higher (250):
2310011J03Rik, 2310030G06Rik, Aadac, Abi2, Abtb3, Acad12, Adamts8, Adar, Adra1a, Ahsg, Ak4, Aktip, Alb, Ankrd13b, Ankrd13d, Ankrd35, Anln, Ap1s1, Hap1, Apoa1, Apob, Apol9a, Apol9b, Arhgap27, Arl2,
As3mt, Asgr1, B3gnt2, BC055324, Bhmt, Blmh, Bmp2, Bnc2, Bnip1, Borcs6, Calcr, Ccbe1, Ccnd1, Ccnd3, Ccne1, Ccne2, Cd82, Cdkl5, Cenpo, Cep19, Cfap119, Cgrrf1, Chml, Chodl, Chsy3,
Cib1, Cish, Clcn2, Cmtm8, Col11a2, Cox11, Cps1, Cutc, Cyp2c40, Cyp2u1, Cyp3a11, D16Ertd472e, Ddah1, Ddb2, Ddx60, Dhx58, Dipk1b, Dll1, Dna2, Dnajc12, Dpy19l1, Dpyd, Dtx3l, Dtx4, Eda,
Edn3, Efs, Eif5a, Emc9, Enpp1, Entrep3, Epb41l5, Ephx4, Evl, Exoc3l4, F13b, Fads1, Fam78b, Fbxo44, Fgf11, Fkrp, Galm, Gkap1, Glis3, Gm12537, Gm45194, Gm6981, GM9812, Golim4, Gpld1,
Gpr27, Gpx1, Gspt2, H2-Ab1, H2-Eb1, H2-Q6, H2-Q7, H2-T23, H2-T24, Hacl2, Hbegf, Hjurp, Hmgcr, Hook1, Hoxa10, Hs6st2, Hsd11b1, Ifi44, Ifi47, Ifit1, Ifit2, Ifit3, Ifitm3, Igf2, Igsf11,
Irf7, Irf9, Irgm1, Isoc2b, Jpt2, Kctd17, Kif26b, Klhl23, Lgals3bp, Lrmda, Lurap1l, Ly6e, Lyrm2, Lysmd2, Map2, Map3k15, Mblac2, Mdfic, Misp3, Morc4, Mpeg1, Mppe1, Mpped2, Mrm1, Mroh8,
Msh6, Msra, Mug1, Mup20, Mup3, Myd88, Myf5, N4bp2, Nab2, Nagk, Neto2, Nim1k, Nlrc5, Nxpe3, Oas1a, Oas2, Oasl2, Ormdl1, Panx1, Parp12, Parp14, Pax7, Pde8a, Pik3ap1, Pkdrej,
Plaat1, Plin2, Pole, Polr3g, Ppm1e, Ppp3cc, Prickle4, Prim1, Prkcz, Prox2, Ptgr1, Ptk7, Qtman, Rab38, Rab3ip, Rad18, Rap2a, Rgn, Rigi, Rims4, Rnf213, Rogdi, Rtn1, Rtp4, Sdf2l1,
Sec31b, Serpina1e, Serpina3k, Shb, Shkbp1, Shroom2, Siglec1, Slc2a3, Slc37a1, Slc46a3, Slc47a1, Slc4a7, Slfn1, Slitrk5, Snx7, Soat1, Sord, Spats2, St14, Stat1, Stau2, Stk17b, Stk33, Susd4, Syt14,
Tafa5, Tap1, Tbc1d1, Tbcd, Tex16, Tex30, Tlnrd1, Tlr9, Tmem150c, Tmem205, TMEM28, Tmem41a, Tmem82, Tnfrsf11b, Traf3, Trpv2, Ugt2a3, Unc5a, Vcpkmt, Vopp1, Wls, Zap70, Zbp1, Zfp407, Zpr1

Down-regulated or lower (250):
Mindy1, Pcgf3, Rps12-ps4, Pitrm1, Mapk1ip1, Dnaja2, Uap1, Minpp1, Zfp773, Tcea1, Kcnab1, Myo18b, Rpl14-ps1, Gstp2, Pygo1, Ddo, Asb18, Yy1, Lrrc14b, Nphp1, Usp45, Tfdp1, Tbc1d4, Pcnt, Tbcel,
Tceal8, Nol7, Ndc1, Castor2, Sgcb, Asph, Cstf2t, Mier2, Bicd2, Pnck, Atp1b2, Eif4b, Rab23, Ankrd11, Ttll7, Atg12, Eda2r, Exosc10, Garre1, Eml2, Gadd45b, Ndufa13, Rilpl1, H1f0, Ddx21,
Txlnb, Atp5mg, Dnal1, Gamt, Phax, Gm9821, L2hgdh, Hrc, Pdha1, Pus7, Mllt3, Vezf1, Irak1bp1, Lsm11, Nek3, Scrn3, Myom1, Gnpat, Muc4, Patl1, Kctd3, Osgep, Nolc1, Fam131a, Abcb8,
Gm2830, Ppp1r27, Plin3, Entpd7, Cped1, Stxbp4, Man2a2, Svip, Cdkn1c, Lmnb2, Slc40a1, Mfsd8, Ap1ar, Psma6, Eif4g2, Thumpd1, Nsun3, Cmya5, Nav2, Tor1aip1, BC024978, Ngfr, Phactr2, Art3, Mapk8,
Slc8a3, Dbi, Tmem186, Smg5, Snupn, Fzd7, 5730409E04Rik, Arl2bp, Ociad2, FUT10, Asb11, Psmd12, Tshz1, Cry1, Zfyve1, Zfp112, Smim26, Rpa1, Bcl7b, Cenpq, Map3k20, Mphosph10, 1700025G04Rik, Etl4, Phyhd1,
Znhit6, Gm17970, Cavin4, A930018M24Rik, Ice1, Myo5c, Nampt, Slc43a1, Samd13, Asb15, Sfxn3, Rlf, Ybx1, Ets2, Snx9, Calr3, Mettl28, Map9, Rexo2, Ssx2ip, Gramd1b, Hipk3, Mims1, Porcn, Nbn,
Slc37a4, Mrps9, Zfp317, Ndufa1, Cecr2, Or1ab2, Leo1, Eif2s3x, Mafa, Fam185a, Zfand5, Slc26a6, Hnmt, Rbfox1, Gm5776, Abca4, Stard7, Irak1, Klhl31, Mia2, Slc6a6, Lrp2bp, Nrdc, Zfp354a, Kat6b,
Atp2c1, Cep295, Map10, Ift74, Dnajc17, Bag2, Prxl2c, Gm9794, Slc30a4, Rap1gap, Wnk3, Spryd7, Polr1g, Tdrd3, Zfp1, Ube2d1, Nutf2, Vamp5, Hsbp1l1, Kcnu1, Hip1, Mkrn2, Zfp422, Rab12, Prepl,
Asb4, Usp31, Art5, Utp14a, Fundc2, Capn3, Zfp799, Otud7b, Eif4g3, Klhl33, Zfp2, Eif3j2, Dhx16, Fgfr1, Srbd1, Cbr4, Nfx1, Clpx, Sfr1, Yju2b, Sarnp, Zfp712, Tsen2, Sh3rf2, Sorl1,
Ing5, Kifap3, Dnajc21, Phc1, Septin11, Apool, Hook2, Ranbp1, Trp63, Gnl3l, Cox15, Sh3glb1, Mrps33, Zfp9, Tmt1a, Dpf3, Cep85, Atf6, Naa35, Usp20, Lin52, Vezt, Ubap2l, Kiz, Nutf2-ps1

Gene set: Zinc Finger Improves Glucose GSE83541 1
Study: GSE83541
